Gene list: Genes Down-Regulated In Myotonic Dystrophy 2 Markes In Human Hippocampus GSE68890
Species: Homo sapiens
Database: Enrichr library HDSigDB Human 2021
Study: GSE68890
Set type: gene signatures collected for Huntington's disease research
Resource: https://www.hdinhd.org/

Genes (113):
TXN, PISD, ELOVL4, ZNF282, WDFY1, XRCC1, NPM3, COPS3, ACAN, ATXN1, LCAT, GALNT14, ADPRHL1, NIT2, B3GNT2, UFSP2, H1-4, PPP2R3B, MBD1, ADCY2, AKR7L, SLITRK4, TVP23A, AKR7A3, SLC25A41,
GABRB2, ASCC1, TIMM22, GNAQ, GPATCH11, BRAF, ALKBH2, INTS1, EIF1AD, SRD5A1, OCRL, HSPA14, CYP4A22, PIAS2, CYP4A11, COTL1, GSTT2, POT1, ECPAS, FARP1, SCRT2, RBM38, MAF1, PTRH2, IMMP2L,
DENND1B, CCNE2, TTLL6, CCNB1, ZNF341, OPN4, ADRA1A, EPHB1, PSCA, CYB561D1, RAP1GDS1, HNRNPH1, PDZD11, RBM12B, ALDH8A1, HYMAI, VPS16, RUFY1, NKX2-1, JDP2, HAPLN4, REEP6, ISLR2, MAFB, GARNL3,
TMEM62, LEPROTL1, STARD13, ALS2CL, KCND2, SIX1, SLC39A10, PLEKHM3, TCTN3, ULK4, ACTB, ASIC2, TTC9C, ANKRD34C, HAPLN3, GSTT2B, SAE1, ZNF382, BYSL, ACAD8, THAP4, ADAM21, ADNP, EI24, ST3GAL6,
KRT10, TRIM54, STARD8, HYAL3, GATA2, ZSCAN26, AKR7A2, CCNT2, VPS37D, KCNQ1, ARMC5, ZFAT, SYNC
